# CPC006 HT115 6H-narciclasine-10.0

Organism: Homo sapiens
Source: Enrichr library LINCS L1000 Chem Pert
Set type: genes differentially expressed after treatment with a drug or compound
Resource: https://clue.io/

Up-regulated or higher (184):
AASS, ABCA5, ABCA6, ABCC4, ABCC6, ADAMTS7, ADCYAP1, ADH5, ADRA2A, AKT1, ALDH7A1, AMDHD2, ANKRD10, AP2S1, APOE, AQP1, ARHGAP33, ARHGAP35, ARHGEF3, ARID5B, ART1, ASIC2, ATP11A, ATP1A1, ATP5MJ,
ATXN10, ATXN2L, AURKA, B9D2, BAG4, BAP1, BCL7C, BHLHE40, BTD, C11orf71, C1orf116, CA14, CAB39, CACNA1D, CACNA1I, CALU, CAPN10, CARMIL1, CASP5, CCDC106, CCDC59, CCDC6, CCL25, CCND2, CD44,
CDC40, CDK10, CDKN2D, CENPF, CENPS, CEP104, CEP76, CERS4, CGGBP1, CHAF1A, CHD8, CHMP4A, CILP, CLDN7, CLN8, COPZ2, CPD, CXCR5, DCAF11, DDX17, DGCR11, DHRS12, DLGAP1, DNAAF2, DSG2,
DYRK1B, DYRK2, DYRK3, DYSF, EDEM3, EI24, EIF1AX, EMC7, EN1, EPHA3, EPM2A, ERAP1, ESR1, FAIM, FAM174C, FBXL12, FERMT2, FGF5, FGF6, FOXC2, FRY, FSHB, FZD3, G3BP1, GABRB3,
GINS2, GLP2R, GPR107, GPR22, GREM2, GRIN2A, GYPA, GZMA, H2BC4, HCFC2, HDC, HEMK1, HIP1R, HLF, HNF1A, HNF4G, HNRNPAB, HOMER2, HUNK, IFNA2, INKA2, ITPR1, JPT2, KIF5C, KLK13,
LAP3, LEPR, MAMLD1, MAP1A, MFF, MPC2, MYOZ2, NABP1, NFIB, NOSIP, NOTCH1, NOX4, NPHP4, NR3C1, ODR4, OXA1L, P4HA2, PAX4, PAX8, PCM1, PHKB, PIK3R3, PKP3, PLCE1, PLOD3,
PNMA2, PNP, PPIL2, PPP6C, PRCP, PROS1, PTPRF, PWP1, RAB3GAP2, RAD50, RAD51C, RADX, RAP1GAP, REG1CP, RHOV, SH3BP5, SPEN, SYK, SZRD1, TAF1A, TAF4, TBC1D1, TBXA2R, TCP10L3, TFAP2A,
THEMIS2, TLCD3A, TMCO1, TP53BP1, TRIM13, UBQLN2, UTP14A, XBP1, ZNF821

Down-regulated or lower (122):
- ABCC8 (ATP binding cassette subfamily C member 8)
- ACAA1 (acetyl-CoA acyltransferase 1)
- ADD3 (adducin 3)
- ADGRE5 (adhesion G protein-coupled receptor E5)
- APRT (adenine phosphoribosyltransferase)
- ARAP2 (ArfGAP with RhoGAP domain, ankyrin repeat and PH domain 2)
- ARID3B (AT-rich interaction domain 3B)
- ARL1 (ARF like GTPase 1)
- ASB8 (ankyrin repeat and SOCS box containing 8)
- ATXN1 (ataxin 1)
- AURKA (aurora kinase A)
- BCKDHB (branched chain keto acid dehydrogenase E1 subunit beta)
- BIRC5 (baculoviral IAP repeat containing 5)
- CASP3 (caspase 3)
- CCND3 (cyclin D3)
- CD163 (CD163 molecule)
- CDC14A (cell division cycle 14A)
- CENPC (centromere protein C)
- CEP135 (centrosomal protein 135)
- CETN3 (centrin 3)
- CHD3 (chromodomain helicase DNA binding protein 3)
- CLDN11 (claudin 11)
- CLEC1B (C-type lectin domain family 1 member B)
- CNGB1 (cyclic nucleotide gated channel subunit beta 1)
- COPB2 (coat protein complex I subunit beta 2)
- CRISP3 (cysteine rich secretory protein 3)
- CRK (CRK proto-oncogene, adaptor protein)
- CROCC (ciliary rootlet coiled-coil, rootletin)
- CRY2 (cryptochrome circadian regulator 2)
- CRYBB1 (crystallin beta B1)
- CTNNA1 (catenin alpha 1)
- CTSD (cathepsin D)
- CTSE (cathepsin E)
- CUL3 (cullin 3)
- CUL9 (cullin 9)
- CYP2E1 (cytochrome P450 family 2 subfamily E member 1)
- CYP7B1 (cytochrome P450 family 7 subfamily B member 1)
- DAXX (death domain associated protein)
- DBR1 (debranching RNA lariats 1)
- DCAF8 (DDB1 and CUL4 associated factor 8)
- DHRS2 (dehydrogenase/reductase 2)
- DKC1 (dyskerin pseudouridine synthase 1)
- DNAJC22 (DnaJ heat shock protein family (Hsp40) member C22)
- DNASE1L1 (deoxyribonuclease 1 like 1)
- DPF2 (double PHD fingers 2)
- DSP (desmoplakin)
- EAF2 (ELL associated factor 2)
- EEF1D (eukaryotic translation elongation factor 1 delta)
- EHD2 (EH domain containing 2)
- ELK4 (ETS transcription factor ELK4)
- EML3 (EMAP like 3)
- EPS8 (EGFR pathway substrate 8, signaling adaptor)
- FASTKD1 (FASTK mitochondrial RNA regulator 1)
- FH (fumarate hydratase)
- FKBP1A (FKBP prolyl isomerase 1A)
- FXYD7 (FXYD domain containing ion transport regulator 7)
- GABRR2 (gamma-aminobutyric acid type A receptor subunit rho2)
- GAPDH (glyceraldehyde-3-phosphate dehydrogenase)
- GDI2 (GDP dissociation inhibitor 2)
- GM2A (ganglioside GM2 activator)
- GNA12 (G protein subunit alpha 12)
- GNAS (GNAS complex locus)
- GPAA1 (glycosylphosphatidylinositol anchor attachment 1)
- H2BC8 (H2B clustered histone 8)
- HBS1L (HBS1 like translational GTPase)
- HFE (homeostatic iron regulator)
- HLF (HLF transcription factor, PAR bZIP family member)
- HLTF (helicase like transcription factor)
- HMGN5 (high mobility group nucleosome binding domain 5)
- HMMR (hyaluronan mediated motility receptor)
- HNRNPL (heterogeneous nuclear ribonucleoprotein L)
- HS6ST1 (heparan sulfate 6-O-sulfotransferase 1)
- HSPH1 (heat shock protein family H (Hsp110) member 1)
- IGF2BP2 (insulin like growth factor 2 mRNA binding protein 2)
- IGF2R (insulin like growth factor 2 receptor)
- IGHM (immunoglobulin heavy constant mu)
- IL16 (interleukin 16)
- IL6 (interleukin 6)
- INVS (inversin)
- ITM2B (integral membrane protein 2B)
- ITPKC (inositol-trisphosphate 3-kinase C)
- LHFPL6 (LHFPL tetraspan subfamily member 6)
- LINC01565 (long independently transcribed non-coding RNA 1565)
- MACF1 (microtubule actin crosslinking factor 1)
- MELK (maternal embryonic leucine zipper kinase)
- MTCL1 (microtubule crosslinking factor 1)
- NAV2 (neuron navigator 2)
- NGRN (neugrin, neurite outgrowth associated)
- NPBWR2 (neuropeptides B and W receptor 2)
- NSFL1C (NSFL1 cofactor)
- OR7C1 (olfactory receptor family 7 subfamily C member 1)
- PKLR (pyruvate kinase L/R)
- PMP22 (peripheral myelin protein 22)
- PNLIPRP2 (pancreatic lipase related protein 2 (gene/pseudogene))
- PTK2 (protein tyrosine kinase 2)
- RARB (retinoic acid receptor beta)
- RETREG2 (reticulophagy regulator family member 2)
- RFX5 (regulatory factor X5)
- RNF34 (ring finger protein 34)
- RPL18 (ribosomal protein L18)
- RPL39L (ribosomal protein L39 like)
- SBSPON (somatomedin B and thrombospondin type 1 domain containing)
- SGF29 (SAGA complex associated factor 29)
- SIKE1 (suppressor of IKBKE 1)
- SKIC2 (SKI2 subunit of superkiller complex)
- SLC38A6 (solute carrier family 38 member 6)
- SLF2 (SMC5/6 complex localization factor 2)
- SMNDC1 (survival motor neuron domain containing 1)
- SPINK2 (serine peptidase inhibitor Kazal type 2)
- ST3GAL6 (ST3 beta-galactoside alpha-2,3-sialyltransferase 6)
- TOX4 (TOX high mobility group box family member 4)
- UBE2L6 (ubiquitin conjugating enzyme E2 L6)
- XK (X-linked Kx blood group antigen, Kell and VPS13A binding protein)
- ZNF586 (zinc finger protein 586)
- ZNF783 (zinc finger protein 783)
- ZNF79 (zinc finger protein 79)
- ZNHIT2 (zinc finger HIT-type containing 2)
- ZNHIT6 (zinc finger HIT-type containing 6)
- ZSCAN12 (zinc finger and SCAN domain containing 12)
- ZSCAN16 (zinc finger and SCAN domain containing 16)
- ZYX (zyxin)
- ZZEF1 (zinc finger ZZ-type and EF-hand domain containing 1)
